Expression In Mesencephalon Of 12 Mon Ataxin-2 KO Spinocerebellar Ataxia 2 Mice GSE55177
Mus musculus, Enrichr library HDSigDB Mouse 2021

Study: GSE55177
Set type: gene signatures collected for Huntington's disease research
Resource: https://www.hdinhd.org/

Genes (627):
Dnah1, Suclg2, Dnai1, Pabpn1, Homer2, Hpca, Paip1, Msn, Myo7a, Ivd, Acvr1c, Apod, Fn1, Pgap2, Dctn4, Frzb, Ccna2, Tasor2, Galnt9, Cxcl14, Myo6, Pla2g4e, Mcm8, Cxcl13, Rab3il1,
Ints8, Arid4b, Bex6, Rbm28, Tubgcp5, Npr3, Bcat2, Saxo2, Myt1l, Riok3, Tpmt, Hecw1, Sdc4, Apoc1, Adamts4, Ankdd1b, Atp2c1, Celf6, Vstm4, Slc15a2, Pbp2, Tesc, Pex12, Mpzl2, Cox18,
Irf3, Aldh7a1, Brix1, Mt3, Chchd3, Snx30, Fkrp, Sfrp1, Nop58, Pisd, Cpq, Baiap3, Zscan29, Bfsp2, Epb41l1, Snurf, Slc48a1, Mgp, Foxo3, Meg3, Ero1b, Adgrl3, Fbln1, Ppp5c, Cyfip1,
Greb1, Timmdc1, Comt, Epb41l2, Trps1, Colec12, Cidea, Btg2, Grin2a, Commd7, Snapc3, Igfbp4, Rspo3, Dbndd2, Slc22a2, Exd1, Slc22a15, Nup62, Hpgd, Rec114, Atxn2, Abcd2, Meis2, Bach2, Sdha,
Tbx18, Gpc6, Slc26a7, Igfbp3, Sema7a, Ppip5k1, Trmt13, Fastkd3, Sowahb, Pdzd2, Pawr, S100a11, Foxc1, Ap4m1, Strip2, Tsc22d1, Sp1, G3bp2, Rbm45, Slc13a4, Ankrd12, Marchf7, Gatm, Cacna1d, Tmem107,
Pbx1, Slfn5, Gnl2, Cwc22rt1, Ywhaz, Kirrel3, Fmod, Bmp7, Amacr, Pnck, Sass6, Tia1, Snhg11, Lpcat1, Ssr1, Calml4, Caps2, Tmod2, Pam, Arhgap36, Ap1s3, Lpcat2, Lsm12, Lima1, Bdh1,
Usp38, Sema3g, Tbl1xr1, Enkur, Tmem175, Ebf2, Zbtb18, Med29, Thoc1, Shoc2, Psip1, Vwa5b2, Ccng2, Rps3, Efemp1, Nhsl1, Scfd1, Gjb2, Krt12, Zcchc3, Cdh1, Edil3, Vegfc, Cmss1, Epb41l4b,
Tubb6, Mtdh, Adgra2, Capn5, Nol4, Gpx3, Asgr1, Cers5, Ptov1, Art3, Fxyd5, Perp, Snx5, Coa8, Pafah1b3, Gnas, Med1, B3galt1, Ndufa12, Ino80e, Serinc3, Col19a1, Ttc28, Nrf1, Id2,
Rsad2, Abcb10, Vps33a, N4bp1, Iftap, Herc6, Mast4, Csf2ra, Fabp7, Mapk4, Ovgp1, Rpap1, Uap1, Scn8a, Adarb1, Tmem204, Sult2b1, Enpp1, Rwdd3, Uggt2, Nedd4l, C1galt1, C2, Fbxl6, Rcn2,
Phactr2, Pex19, Matn2, Serping1, Aldh1a2, Mast2, Tbx15, Ramacl, Clmn, Nktr, Ankrd11, Clasp2, Spire1, Cntn2, Sgsm2, Extl2, Map6, Ccdc25, Lpin1, Mtx3, Ogn, Scn9a, Nudt19, Fgf11, Slc22a8,
Hfe, Prss41, Tpbg, Cops7b, Thbd, Ciapin1, Gjb6, Sptlc1, Dvl2, Mtrex, Mmp16, Slc20a1, Gabrg3, Acer2, Htr4, Cyp2s1, Nts, Dynll1, Slf1, Dmp1, Usf1, Atg4a-ps, Spock1, Mrpl3, Serpind1,
Kmt2c, Grip1, Sox13, Plvap, Cplane1, Tlcd4, Gm773, Nat8l, Nle1, Adat2, Cuedc1, Ier5, Ddit4l, Eps8l1, Emb, Arsk, Fam107a, Ank3, Pdgfd, Il1rl1, Prg4, Slc47a1, Tmem117, Hspa1b, Chd2,
Prdx2, Mcam, Adi1, Bbs7, Ephx1, Gpkow, Ccdc71l, Phtf1, Plxna3, Ifih1, Pxdn, Cthrc1, Rab8a, Gcn1, Prmt3, Myof, Als2, Srd5a3, Nbl1, Adamts1, Casp12, Acin1, Zkscan8, Slc6a17, Mrc2,
Anxa3, Pantr1, Mettl8, Kif5b, Mef2c, Smagp, Ntn4, Coq4, Sc5d, Irag1, Cabcoco1, Etv5, Medag, Rcn3, Tpm2, Gpr149, Kcna1, Tcim, Sltm, Dstn, Rbp1, Sirt4, Lox, Dusp15, Prxl2c,
Septin3, Csnk1g1, Foxd1, Firre, Plin3, Thsd4, Cpsf4, Calr3, Cavin1, Rasgrp1, Pla2g4b, Cd164l2, Slc25a10, Nrtn, Meig1, Resf1, Pgm2l1, Foxc2, Rnpc3, Atp1a2, Itpripl2, Zyg11b, Coro2b, Rnf166, Tusc1,
Bmp6, Cp, Mindy2, Grik1, Pdia3, Fam241a, Gdpd3, Nipbl, Rabgap1, Trub2, Knop1, Dnajc3, Sox11, Per1, Invs, Trappc6a, Sod3, Sema6d, Gpatch11, Olfml2a, Olfml3, Rbp4, Htatip2, Kcnj9, Lrrc49,
Ttll3, Wdsub1, Depdc7, Map10, Ackr5, Ddr2, Arhgap31, Tmem267, Arhgap29, Tmem126b, P2rx7, Tnrc18, Igf1r, Maco1, Ppil3, Rab37, Deptor, Skp2, Pus7, H2ac4, Pnisr, Bace1, Cpm, Ntrk2, Zc3h4,
Sptssb, Nkd1, Hspa1a, Ptgds, Syt4, Lrrc4c, Aldh16a1, Nav1, Rasd2, Adarb2, Cdk12, Noc4l, Arf5, Thumpd1, Dhdh, Rbm39, Slc9a2, Clptm1, Nosip, Rmnd1, Sv2b, Rab6a, Ccl25, Mapda, Zc3h13,
Dusp6, Kcnj13, Cast, Fbxo44, Cnn2, Ppwd1, Norad, Map2, Adgrg2, Magi1, Qrsl1, Ahi1, Etnppl, Tmem25, Sub1, Tspan8, Mbp, Igfbp6, Sfi1, Baz2b, Etnk1, Spring1, Srsf11, Stard3nl, Rpap2,
Rdh13, Zc3h11a, Lyplal1, Eif2s2, Bpnt1, Fam227b, Arhgap15, Jph3, Pcolce, Plxdc1, Sumf2, Sugct, Ube3a, Eqtn, Isoc1, Fgl2, Myo9b, Ccn2, Gpr137b, Dcx, Tmem88, Rlf, Tmco6, Olfml1, Igfbp2,
Eif5a2, Myl2, Ubc, Mtrr, Opa3, Rapgef4, Mttp, Cdk13, Ibtk, Dgke, Hddc3, Cav2, Pycard, Txlnb, Slc11a2, Flywch2, Lynx1, Kptn, Gak, Tfap2b, Helq, Map3k7, Prpf38a, Spp1, Uba6,
Pigbos1, Rccd1, Lcor, Mtss1, Kcnj3, Cdhr4, Rassf2, Kcng4, Islr, Plppr1, Shc3, Zmynd8, Snrpn, Traf6, Rapgef3, Slc30a10, Elovl7, Scn4b, Ebf1, Ly86, Cfap300, Clec5a, Myoc, Brd8, Ap1ar,
Aebp1, Arhgap11a, Nsf, Metap2, Nfia, Ccnt2, Twf1, Tm2d2, Kctd14, Nos1, Ltbp3, Atp10d, Fmn1, Dusp12, Shroom3, Galnt6, Rapgef6, Fzd6, Dcps, Elmo1, Aktip, Flnb, Slc35a5, Gucy1a1, Jmjd7,
Esco1, Zfp14, Bmp5, Zfr, Il15, Ranbp3l, Tbc1d4, Galnt12, Parp3, Hspb1, Atpsckmt, Eny2, Dnlz, Gpr22, Gbp2b, Ngb, Slc60a1, B9d1, Calhm5, Rpl17, Ccn3, Slc25a51, Nol11, Apoa2, Ccl28,
Prr18, Mef2a, Pf4, Pttg1, Rgs5, Ccdc127, Tnnt1, Bloc1s6, Fam32a, Serpinh1, Dclre1c, Bzw2, Golm2, Cdh7, Cdh10, Itpkb, Ttc3, Ppp1r15a, Dcaf15, Aldh2, Npas3, Tmem87a, Ro60, Dancr, Slc6a13,
Daglb, Obi1
